# BRD-K76401790_JNK-IN-5A_HCC515_24_h_0.37_um

Organism: Homo sapiens
Source: Harmonizome dataset LINCS L1000 CMAP Signatures of Differentially Expressed Genes for Small Molecules
Set type: small molecule perturbation
Association: gene-small molecule associations by differential expression of gene following small molecule perturbation
Measurement: gene expression by L1000 assay

Increased expression (46):
- 1060P11.3
- CASP10 (caspase 10)
- CCN1 (cellular communication network factor 1)
- PODXL (podocalyxin like)
- CCNB2 (cyclin B2)
- H3-3B (H3.3 histone B)
- YKT6 (YKT6 vesicular SNARE protein)
- EPHB2 (EPH receptor B2)
- PLA2G2A (phospholipase A2 group IIA)
- BIRC5 (baculoviral IAP repeat containing 5)
- PSRC1 (proline and serine rich coiled-coil 1)
- AURKA (aurora kinase A)
- TPM1 (tropomyosin 1)
- CCN2 (cellular communication network factor 2)
- PIP (prolactin induced protein)
- CSRP1 (cysteine and glycine rich protein 1)
- NDC80 (NDC80 kinetochore complex component)
- SDC2 (syndecan 2)
- CBR3 (carbonyl reductase 3)
- H2AZ2 (H2A.Z variant histone 2)
- PDGFA (platelet derived growth factor subunit A)
- MTA1 (metastasis associated 1)
- H2BC21 (H2B clustered histone 21)
- KIF14 (kinesin family member 14)
- CXCL3 (C-X-C motif chemokine ligand 3)
- CSGALNACT1 (chondroitin sulfate N-acetylgalactosaminyltransferase 1)
- NANOG (Nanog homeobox)
- GBP1 (guanylate binding protein 1)
- CDC20 (cell division cycle 20)
- ITGA6 (integrin subunit alpha 6)
- IGF2BP3 (insulin like growth factor 2 mRNA binding protein 3)
- FOSL1 (FOS like 1, AP-1 transcription factor subunit)
- GREB1 (growth regulating estrogen receptor binding 1)
- UBE2S (ubiquitin conjugating enzyme E2 S)
- DNAJB6 (DnaJ heat shock protein family (Hsp40) member B6)
- PARP2 (poly(ADP-ribose) polymerase 2)
- GLIPR1 (GLI pathogenesis related 1)
- CDC42EP3 (CDC42 effector protein 3)
- PLK1 (polo like kinase 1)
- CCNA2 (cyclin A2)
- KIF20A (kinesin family member 20A)
- PIEZO1 (piezo type mechanosensitive ion channel component 1 (Er blood group))
- APOD (apolipoprotein D)
- ASPM (assembly factor for spindle microtubules)
- DLGAP5 (DLG associated protein 5)
- PRC1 (protein regulator of cytokinesis 1)

Decreased expression (51):
ADIRF AKR1B10 ALDH1A3 APP ARL4C ATP1B1 CA12 CD36 CHI3L1 CLC COL3A1 CYB5A DEPP1 EGFL6 ENPP2 FABP4 FABP5 FGFR2 GCLC GSTA4 GSTM3 GUCY1A1 HES1 HGF IFITM1
IFITM3 IGFBP2 IGKC IL1R1 KRT19 LAMP3 LOX LXN MRC2 MXI1 MYC NQO1 PLA2G4A POSTN PRDX2 S100P SELENBP1 SERPING1 SFN SFTPB SOX4 SRGN STC2 TFRC TPD52L1
TSC22D1
